Gene list: SLFN11
Species: Homo sapiens
Database: Harmonizome dataset CM4AI KOLF21J CRISPRi Gene Perturbation Atlas
Description: schlafen family member 11.  (NCBI Entrez Gene Database, 91607)
Set type: gene perturbation
Association: gene-gene perturbation associations by differential expression of gene A following perturbation of gene B
Measurement: gene expression by RNA-seq

Increased expression (253):
SCG2, SSTR1, SOX18, GRXCR2, TBX15, RRAD, CLEC19A, SKOR2, PERM1, CCL5, HES4, TM4SF5, ZFP57, GPR55, SLC26A9, FBXL8, CTRC, DUXB, SERPINA11, PPBP, HCRTR1, TRIM15, GJB4, UCP1, RLN3,
F2, S100A9, C1GALT1C1L, BRICD5, NAA11, B3GNT6, UBE2NL, MC4R, SLC28A3, CACNG1, NCKAP1L, SLC15A5, MT1HL1, SSTR3, NUGGC, MYOM3, C19orf38, CA1, AVPR2, TPSD1, SPAG8, MS4A4E, CSNK2A2IP, TMEM275, ANGPTL8,
IRAG2, GPX6, OR2T8, FIMP1, TRIM31, GCSAM, VSIG8, FAM237B, CCN5, MPIG6B, TEX53, CIMIP3, C20orf204, EZHIP, MUCL3, H2AC1, TMEM270, H2BW1, ODAPH, CLEC6A, LTB, COXFA4L2, C4orf17, SPDYE6, USH1G,
TAS2R5, SIX6, CST11, MYBPHL, SLC6A4, MEOX1, TMEM235, ZIC4, PNPLA1, LRRC73, LRRC72, OOSP1, CAPN8, PRR18, CREB3L3, TLR1, IL6, CARD16, CCDC87, RGS11, TRIM29, ENTPD8, C2CD4B, CATIP, FAM135B,
ACKR1, EPX, AMER3, PIK3C2G, CHIT1, CHRM4, APOL6, SLC51B, SNTN, TPPP3, ERICH4, TOPAZ1, ROM1, SLC13A2, OXGR1, KCNS2, CNTF, RSAD2, CRYBB2, A3GALT2, GCOM1, PCDHGB4, MAGEA11, PTGIR, CEACAM16,
F11, HSF4, WFDC6, GRAPL, CCDC166, ST18, SLC6A20, MYADML2, GCSAML, F13B, TMEM184A, RIBC1, MOBP, FXYD3, GPR142, PCDHAC2, IL26, C22orf31, GHRH, GALP, ADAM20, ART1, MAGED4B, DLX2, GRAP2,
TEX35, DHRS9, SMCO3, GCNT3, GREM1, INSM1, TMEM31, ITGAL, PARP10, FCRL5, C22orf23, FANCI, SLC25A12, CRYAB, LRBA, TSPAN2, STAC2, GSG1L, LRP12, ANKRD7, NPIPB7, MTNAP1, POU2F3, SLC9A2, ITGA10,
CEL, SEPTIN3, NUDCD3, CRIP1, MSANTD1, SPINT4, PHYHIPL, BRDT, WAS, GNAT2, MOGAT3, WNT3A, BTLA, GIP, MUC17, NHLH1, ZBTB35, PLAAT3, ACTR3, CDC37L1, ACTR1B, TNK1, PNMA6A, IRAK1, IMMP1L,
PPP4R4, ABHD18, HSDL2, ACAA2, GPRC5C, SLC6A18, ZNF397, LURAP1, ABHD14B, C1orf159, BCLAF3, PNKD, RAB9A, DCHS2, HYI, TSNARE1, SORBS1, TSSK6, CCNL2, MYH14, COL4A4, WNK2, ERI3, CCDC12, TMEM80,
IGDCC4, SHOC2, DAB2, FAM174B, EHD2, SMC6, ZSWIM9, NTNG2, CCM2L, HLA-DRB1, NPY5R, ANKRD35, PRMT7, NHS, ZBTB48, STK39, EEA1, CDC42EP2, NAGPA, GLI2, GDA, TOGARAM2, ZNF253, SUSD1, C6orf47,
ATP9B, SLC31A1, PMEL

Decreased expression (108):
NLRP14, GDPD3, AMH, ADTRP, C11orf16, EBF2, YY2, LONRF2, LGALS4, LDHC, CHRNB2, HES2, CLCNKB, NR4A3, BTBD16, TFPI, TUBA3D, CCDC178, EVI2A, ZPBP, MYORG, NECTIN4, IGSF22, FAIM2, XKRX,
PIWIL3, CALCA, TMIGD1, MAFK, PRRT4, EGFL6, LRRC17, EEF1AKMT3, ACP5, RGS9, ADAMTS1, CKMT1B, CDH22, SRPK1, GASK1A, ARL6IP4, UBA52, GOLGA6L9, AKIP1, EIF4A3, ACACA, MYL9, NUDT3, GCK, SHC2,
CLHC1, NGRN, MND1, MFAP4, PLA2G4B, TRMT1, EIF4E, DENND6A, CEP128, DYDC1, SPRY1, ACBD3, PPP1R12A, SETD7, FN3K, BICRAL, ENPP5, COMMD9, EIF4H, RASSF1, CD2AP, GCNT7, WIF1, C1orf202, NPIPA6,
SLC47A2, CTIF, TRAM2, TEAD3, FBLN7, NGEF, SGMS2, GLIPR1L2, NR2C1, MTCL1, RPP38, SAC3D1, SLC41A2, PCSK5, CPNE3, RASGEF1A, ICE1, DNAH7, CBS, DDX60L, FRYL, MAPK7, ITLN2, CCDC68, CABLES2,
ZNF875, TMEM106A, TNS2, LSR, RPS4X, ASF1A, N4BP2, SAFB
